Organism: Homo sapiens
Source: Harmonizome dataset NIBR DRUG-seq U2OS MoA Box Gene Expression Profiles
Set type: drug perturbation
Association: gene-drug perturbation associations by differential expression of gene following drug perturbation
Measurement: gene expression by RNA-seq

Increased expression (5):
- MYL6 (myosin light chain 6)
- DLGAP2 (DLG associated protein 2)
- RPS17 (ribosomal protein S17)
- RPS12 (ribosomal protein S12)
- RPS23 (ribosomal protein S23)

Decreased expression (5):
RAB35 TAF15 SPATS2 CTIF MAP1S

Set: BC-12-VG35_0.01uM
Dose=0.01uM, N-{3-[6-(3,6-Dihydro-2H-pyran-4-yl)-7H-pyrrolo[2,3-d]pyrimidin-4-yl]-5-fluoro-2-methyl-phenyl}-2-fluoro-4-(1-hydroxy-1-methyl-ethyl)-benzamide, reversible BTK inhibitor targeting BTK (Novartis, 71230655)
Link: https://pubchem.ncbi.nlm.nih.gov/compound/71230655
